# JAK1_knockdown_160_GSE37012

Organism: Homo sapiens
Source: Enrichr library Kinase Perturbations from GEO
Set type: genes differentially expressed after knockdown, knockout, mutation or overexpression of the named gene
Resource: http://www.ncbi.nlm.nih.gov/geo/

Up-regulated or higher (300):
ABHD13, ABHD4, ABI3BP, ACADSB, ACADVL, ACAP3, ACTR3, ADAMDEC1, ADGRE5, ADIPOR1, AGK, AMIGO2, ANGPTL3, ANKMY2, ANKS1B, ANP32E, APIP, APOO, ARF1, ARHGAP11B, ARHGAP26, ARHGDIG, ASH2L, ASXL1, ATP5F1B,
AVL9, AZIN1, B3GALT6, B4GALNT1, BCL6B, BCLAF1, BMPR1B, BPGM, BTF3, CAGE1, CALML6, CALU, CAND1, CAV2, CAVIN1, CCDC81, CCDC9, CCIN, CCT4, CDC42EP1, CDC50A, CDH26, CEP76, CFI, CHAT,
CHPF2, CLTRN, CMPK1, COL1A2, COPA, COX10, CPA4, CRISP1, CRYGN, CSRP3, CTCFL, CTNNB1, CUL5, CYP26B1, DCAF15, DCAF4, DCLRE1C, DCUN1D2, DDX11, DDX50, DGCR6, DHDH, DKK1, DNAH9, DNAJC21,
DNAJC3, DOK6, DPAGT1, DPH3, DSPP, ECT2, EFHB, EFNB1, ERI1, ESYT3, EXT2, EZR, FAM177A1, FBXO22, FHL5, FIP1L1, FN1, FOXP1, FRRS1, FTL, FXR2, GABPB2, GALNT17, GALNT8, GALNTL5,
GANAB, GCLC, GGNBP2, GGT3P, GNB1, GNPNAT1, GPBP1L1, GPR141, GPX4, GRAMD2B, GSDMD, GSR, GSTA3, GTF2B, H2AZ2, HERC5, HGS, HGSNAT, HRH1, HSD17B4, HSP90AB1, HSP90AB3P, IFT122, IGSF5, INTS4P1,
IQCC, ITLN2, ITPKC, KBTBD3, KCNK6, KCNQ2, KHDRBS2, KIAA1217, KIF23, KIF5B, KIFC1, KLHL1, KLHL10, KLRC1, KRT6A, LACRT, LAMP2, LIG3, LIN52, LIN7C, LRP8, LRRC57, LRRN3, MAGEA5P, MAN1A2,
MAP3K3, MAP9, MARCHF7, MAT2B, MED19, MED22, MEGF10, METAP2, MFN2, MIER2, MITD1, MKRN2, MLEC, MMP2, MOSPD1, MST1R, MYSM1, NAAA, NAGA, NCAPD3, NDC80, NDRG4, NGDN, NISCH, NLRP10,
NOLC1, NOM1, NOMO1, NOMO2, NOMO3, NOTCH3, NPLOC4, NPTX1, NRDC, NUCB2, NUP133, ODF2, ORAI1, OXNAD1, OXSR1, P2RY13, PA2G4, PADI2, PC, PCDHGA4, PCDHGA6, PCDHGB1, PCYOX1, PDIA3, PELO,
PFKFB1, PGM2, PI4K2B, PLAA, PLAC4, PLIN2, PLIN4, PLXNB1, POFUT1, POLDIP3, POMC, PPARGC1B, PPP2R3A, PPP4R3B, PRC1, PROS1, PRRT3, PSPC1, PTGIS, PTP4A2, RAB10, RAB27B, RAB34, RAB4A, RACGAP1,
RAD51AP1, RBM17, RBM28, RDX, RGSL1, RNF214, RPN1, RRBP1, RSPH10B, RYR2, S1PR4, SAMD10, SAP30BP, SCML2, SCO2, SEC24A, SERPINB13, SIX4, SKIC3, SLC20A1, SLC30A5, SLC39A6, SLC4A1AP, SLCO1C1, SMC5,
SMNDC1, SNCB, SNX12, SPINK2, SRP54, SSX7, STXBP3, SUDS3, SURF4, SUZ12, TAF1L, TAF2, TAS2R7, TBK1, TBL1XR1, TBL2, TCEAL9, TCP11L1, TFAP2B, TG, TIA1, TLE4, TM4SF20, TM9SF2, TMEM115,
TMEM129, TMEM50A, TMTC3, TNFRSF10A, TPRG1L, TRIM37, TRPM6, TTBK1, TTK, TUBA3C, TXNDC15, TXNRD1, UBE2Q1, UBE3A, UBQLN1, ULK1, VRK3, WDFY2, WDR5, WDR5B, WDR76, WWP2, XAB2, YME1L1, YY1

Down-regulated or lower (300):
PCDH18, MTTP, RPL35, LGR6, PABPC1, CCN2, ATP2A3, HNRNPUL2, CCL28, RPSA, COX4I2, MGAT3, PADI6, RALGDS, COMTD1, TRIM14, UNC80, KCTD8, SLC25A42, DPYSL2, TUSC1, CTXN1, LCE2B, DCP2, RIN3,
RHBDL1, RALGAPB, RPS11, TMEM151A, HOXA1, TEX56P, TNRC18, FBXL14, IRX3, RNF152, SLC25A5, APC, SOD3, MRGPRE, PTEN, SCAND1, MXD4, GNAI2, LHFPL3, PLXNA2, TNNI3, RCAN1, EIF4A1, LCP1, UBA52,
HIP1, BHLHE23, ARHGAP30, SIGLEC5, TCF20, MED13, RPL28, RPS2, KRT78, CCDC54, LRRC24, EXOSC6, FAM9C, RHOH, ROBO3, EIF3M, CUL4A, DENND3, TMEM190, SLC22A15, EGFL7, RUNDC1, PPL, CLPP, NPPB,
NAGS, DUSP8, RAB7A, CHD9, ACBD4, CAB39, CYTH1, OLIG1, MAEL, LRRN4CL, FAR2, C2orf80, RASD2, CSNK2B, OR4K2, ERLIN2, HRK, FAM162B, PRAM1, ATG12, DCC, RB1, TNFSF11, THEM5, ASB5,
NLRP7, UBXN2B, PIP4K2B, RIMOC1, OR4S2, GPR4, CEP350, SPAG9, GPR153, KLF1, UFSP1, OSBPL7, FUCA2, MPHOSPH9, CXCR6, SYNRG, C1QTNF4, RIDA, MLXIPL, TERT, TRIM25, PRMT8, SGPP2, CD33, DLGAP4,
SELENOH, KDM2B, KCNC2, CA11, PHLDB3, CPLX2, TMEM160, SNORA58, RPS16, CLDN15, H1-2, SCYL2, LRRC43, JAK1, SIPA1L3, RPL18A, OR2M7, MDGA1, OR8H2, BBLN, CACNA1G, HEXD, COL11A1, CLDN9, E2F1,
CRYAA, DPYSL4, GCC1, TRIM16L, GLTPD2, RPL18, RPL38, ANKRD13D, KIAA0319L, GNAT2, RHOU, GRIK5, KIF13A, CELA3B, PLCXD2, MCF2L2, SPAG17, DNASE1L1, POLD4, OLFML3, ADARB2, PRAP1, BARHL1, PITX1, SH3BP2,
SOBP, WIPI2, H1-4, EMILIN1, IGFBP4, BIVM, HAPSTR1, JUP, PDLIM1, MFF, SPI1, KIF7, EPO, SLC29A3, RAB11FIP4, SHD, UBXN1, SMIM29, CBL, C2orf81, RPLP1, HOXD3, MATN1, ANKHD1-EIF4EBP3, OXR1,
HOXA10, RASSF3, GFI1, GPR135, PPP1R13L, DNM3, MDFI, CACNA1D, RPS21, TLE6, TMEM134, FGF17, PSMG4, ITGA8, RASL10B, SEPTIN5, DPYSL5, UBA1, CD7, CCT8, CYS1, TINF2, DNAH6, ATXN1, ANGPTL4,
RPL32P3, RPL13A, RFNG, IRF7, RDH11, SYNGAP1, GAPDHS, MICAL1, OMA1, DHX33, ANXA11, LPCAT2, APEH, TMEM207, TMEM38A, YJU2B, TRNP1, VWA3B, GPR143, PTDSS1, SH3RF3, SEMA6B, B3GALT2, ATP8B1, CORO1A,
HLA-G, GNGT2, MMP9, PDE7A, ARHGEF2, HOXA3, CTAG2, SHANK3, DNAH5, PHB2, SIX2, KCNV1, NUP205, ATG16L2, RPL14, PLEKHG4, PRKX, VIRMA, KIF1A, SH2D6, COL25A1, RRAGA, NPAS2, CYP2J2, HAPLN2,
SMAD6, IGSF8, HNRNPA3, PVR, PSMA8, NUDT18, TM4SF1, SLC9A5, ATP1B2, SLC75A1, ACADM, EIF3F, LSM4, KDM4D, DSCAM, SOX21, TULP1, ATP5MF, TCF12, WDFY3, LAD1, FOXA2, SCUBE3, NFKBIL1, FNBP1

Study: GSE37012
